Organism: Homo sapiens
Source: Enrichr library LINCS L1000 Chem Pert
Set type: genes differentially expressed after treatment with a drug or compound
Resource: https://clue.io/

Up-regulated or higher (60):
ADIRF AGTR1 ANPEP AOC1 AQP3 ATF3 AZGP1 BTG2 CCN1 CCN2 CCND1 CCND2 CERS6 CFB CLU CNOT4 COCH CXCL5 CYTIP DUSP5 EGR1 EPB41L3 FOS GADD45B GATA3
GDF15 GPR183 H2BC12L HBB HBD HLA-DQA1 ID1 IFI27 IFRD1 JMJD6 KRT19 LRRFIP1 MAFF MAN1A1 ME2 MEIS2 MMP7 NAMPT NPY1R NR2F2 NR4A2 NRCAM OBSL1 P4HTM PDLIM5
PRKAR2B PTGER4 RGCC RGS1 RGS2 RHOBTB3 TARP TAX1BP3 TRIP6 TSPAN13

Down-regulated or lower (47):
- AK4 (adenylate kinase 4)
- ARPP19 (cAMP regulated phosphoprotein 19)
- ATP1B1 (ATPase Na+/K+ transporting subunit beta 1)
- CAMP (cathelicidin antimicrobial peptide)
- CCNE2 (cyclin E2)
- CD200 (CD200 molecule)
- CDA (cytidine deaminase)
- CDK1 (cyclin dependent kinase 1)
- CDKN2C (cyclin dependent kinase inhibitor 2C)
- CIRBP (cold inducible RNA binding protein)
- COL9A3 (collagen type IX alpha 3 chain)
- DIP2C (DIP2 acetate--CoA ligase C (putative))
- DMD (dystrophin)
- ENO1 (enolase 1)
- FCN1 (ficolin 1)
- FMO5 (flavin containing dimethylaniline monoxygenase 5)
- HLA-DQA1 (major histocompatibility complex, class II, DQ alpha 1)
- HNRNPA1 (heterogeneous nuclear ribonucleoprotein A1)
- IL17RB (interleukin 17 receptor B)
- IMPA2 (inositol monophosphatase 2)
- KIF20A (kinesin family member 20A)
- KRT6B (keratin 6B)
- LGR5 (leucine rich repeat containing G protein-coupled receptor 5)
- MAPK6 (mitogen-activated protein kinase 6)
- METRN (meteorin, glial cell differentiation regulator)
- MKI67 (marker of proliferation Ki-67)
- NAV2 (neuron navigator 2)
- NREP (neuronal regeneration related protein)
- PACSIN3 (protein kinase C and casein kinase substrate in neurons 3)
- PEG10 (paternally expressed 10)
- PLOD2 (procollagen-lysine,2-oxoglutarate 5-dioxygenase 2)
- PMM2 (phosphomannomutase 2)
- PTPRZ1 (protein tyrosine phosphatase receptor type Z1)
- RPL38 (ribosomal protein L38)
- RPS4Y1 (ribosomal protein S4 Y-linked 1)
- SCGB1D2 (secretoglobin family 1D member 2)
- SCGB2A1 (secretoglobin family 2A member 1)
- SLC25A6 (solute carrier family 25 member 6)
- SNRPE (small nuclear ribonucleoprotein polypeptide E)
- SPINK5 (serine peptidase inhibitor Kazal type 5)
- TKT (transketolase)
- TMSB15A (thymosin beta 15A)
- TNFRSF11B (TNF receptor superfamily member 11b)
- TOP2A (DNA topoisomerase II alpha)
- UBE2C (ubiquitin conjugating enzyme E2 C)
- UGP2 (UDP-glucose pyrophosphorylase 2)
- ZNF589 (zinc finger protein 589)

Gene list: LJP008 A375 24H-GSK-461364-1.11
